Gene set: Down-regulated Genes In The Heart Of Dox Treated FRDAkd Vs WT Mice At 20 Wk GSE98790
Species: Mus musculus
Database: Enrichr library HDSigDB Mouse 2021
Study: GSE98790
Set type: gene signatures collected for Huntington's disease research
Resource: https://www.hdinhd.org/

Genes (217):
Abcb8, Abcc9, Abcf2, Abhd5, Acads, Acvr2b, Acy3, Adi1, Adk, Ak4, Akap7, Aldh4a1, Anapc16, Ano10, Apip, Aqp1, Arhgap20, Art5, Asph, Atpaf2, Bckdk, Bdnf, C1qtnf4, Calcoco1, Camk2b,
Ccser2, Cd300lg, Cdc14b, Cenpa, Cep112, Chpt1, Cmss1, Coa5, Cog6, Coro6, Cryab, Cryba4, Ctf1, Cycs, Dbt, Dcakd, Dcun1d2, Ddo, Dele1, Dpp3, Dpp8, Dpy30, Dpysl4, Drc8, Dtna,
Dusp28, Egln1, Egln3, Eif4a2, Entpd5, Epas1, Fahd2a, Fam131a, Fam234a, Fam76a, Fbxl22, Fgf1, Fkbp4, Flt1, Flvcr2, Fxn, Gchfr, Ghr, Gmpr, Gnb3, Gorasp1, Gpt, Grb14, Grsf1, Gstk1,
Gsto1, Gucd1, Guk1, Gzmm, H2bc12, H2bc14, H2bc15, H2bc21, H2bc6, H2bc9, H4c6, Hcn2, Hspd1, Idh3a, Ift81, Igsf1, Il15, Irx5, Ivd, Jkamp, Kank3, Kcnb1, Kcnip2, Kcnv2, Klhdc1,
Klhl24, Klhl31, Kmt5a, L2hgdh, Lage3, Ldhd, Lmcd1, Lrp11, Lrrc10, Lsmem1, LTO1, Lynx1, Mapk14, Marchf6, Mif4gd, Mlxipl, Mmab, Mov10l1, Mreg, Mrpl9, Mrps25, Msrb2, Mybpc2, Myh7, Myot,
Myzap, Naa35, Naprt, Ndufs2, Nudt8, Nutf2, Oplah, Oxld1, Pabpc4, Pacsin3, Pcca, Pdk2, Pex6, Pfkl, Pgap2, Pgm5, Pik3ip1, Pink1, Pithd1, Pkig, Plaat1, Polr2j, Prdx2, Prodh, Psma3,
Psme1, Pts, Pxmp2, Rab11fip3, Rab5a, Rapgef4, Rcan2, Rcsd1, Rdm1, Rhobtb2, Rhot2, Ric8b, Rmnd1, Rnf5, Rom1, Romo1, Rpl30, Rpusd4, Rsl24d1, Rtn2, Saraf, Scn4b, Scn5a, Scube2, Selenbp1,
Sgcg, Sh3glb1, Sh3rf2, Slc22a5, Slc25a11, Slc25a15, Slc25a26, Slc25a38, Slc25a47, Slc46a3, Slc47a1, Snai3, Snx4, Spacdr, Spast, Spryd4, Spryd7, Sptb, Srl, Srpk3, Sspn, Sybu, Tbc1d10c, Tef, Tmem141,
Tmem50b, Tmod4, Tnni3k, Tnnt1, Tollip, Tpp2, Trpc4ap, Tsnax, Ttll1, Ubap2l, Ube3b, Ulk2, Uqcc1, Uros, Usp22, Usp39, Usp46
